Organism: Homo sapiens
Source: Enrichr library LINCS L1000 Chem Pert
Set type: genes differentially expressed after treatment with a drug or compound
Resource: https://clue.io/

Up-regulated or higher (174):
AAK1, ABCA5, ABCA6, ABI2, ACO2, ACTB, ACTL6B, ACTL7B, ACTL8, ACTN1, ADAM28, ADAMTS7, ADGRL4, ADRA1A, AIFM1, AIPL1, AK2, AKT1, ALDOC, AMDHD2, ANKRA2, ANKRD12, API5, APOE, AQP1,
ARF3, ARFGAP1, ARHGAP32, ARHGAP33, ARHGEF17, ARHGEF7, ARID5B, ARIH2, ARPP19, ATG10, ATP5MJ, AURKA, B9D2, BABAM2, BAZ2A, BHLHE40, BLK, BLOC1S1, BMP15, BMP3, BNC2, BTK, BUB1, C11orf71, CA14,
CA4, CACNA1G, CACNA1I, CACNG4, CACNG5, CALU, CAPRIN1, CASKIN2, CASP6, CBFA2T2, CCDC59, CD27, CD81, CDH10, CDKN2D, CEP85, CFAP68, CGGBP1, CHD1L, CHD7, CHD8, CLEC7A, CLN3, COPS7A, COPS8,
COPZ2, CPSF6, CRELD2, CRHR1, CSGALNACT2, CXCR4, CXCR5, CXXC1, CYLD, CYTH1, DBH, DCAF8, DCUN1D4, DDX49, DHRS7, DNTTIP2, ECH1, EDEM2, EGFR, EHD2, EIF1AX, EIF1B, EIF4A1, EIF4B, EIF5A,
EP300, EPB41L2, ERAP1, ESR1, EXOG, FAM149B1, FBXL12, FGF5, FN1, GARRE1, GCAT, GCFC2, GINS2, GLP2R, GOLGB1, GTF2E2, GULP1, HBB, HCG4B, HDAC6, HEMK1, HESX1, HHEX, HIRA, HOMER2,
HOPX, IER3IP1, IFNA2, IFT81, IL12A, INHBE, ITGB4, ITGB5, KHSRP, KLC2, LAP3, LHX1, LONRF3, LRPAP1, NOX4, NPHP4, NRF1, PCM1, PHGDH, PLCB3, PLXDC1, PRCP, PRKCI, PWP1, REX1BD,
RFC2, RNASEH2A, SKIC2, SLC19A4P, SLC38A7, SORBS3, SPAG7, SYK, SYNE2, TCEA2, TIMP2, TMCO1, TMT1A, URI1, XBP1, YME1L1, ZNF787, ZNF821, ZNF83, ZNF862, ZNHIT3, ZWILCH, ZWINT, ZXDC

Down-regulated or lower (72):
- H2BC8 (H2B clustered histone 8)
- CBLB (Cbl proto-oncogene B)
- ZNF492 (zinc finger protein 492)
- KLHL20 (kelch like family member 20)
- L1CAM (L1 cell adhesion molecule)
- NOTCH1 (notch receptor 1)
- BCL2L10 (BCL2 like 10)
- CRK (CRK proto-oncogene, adaptor protein)
- ITPR1 (inositol 1,4,5-trisphosphate receptor type 1)
- BCKDHB (branched chain keto acid dehydrogenase E1 subunit beta)
- CRYBB1 (crystallin beta B1)
- NAXD (NAD(P)HX dehydratase)
- ADAM5 (ADAM metallopeptidase domain 5 (pseudogene))
- GNA11 (G protein subunit alpha 11)
- EDNRA (endothelin receptor type A)
- HLF (HLF transcription factor, PAR bZIP family member)
- CRISP3 (cysteine rich secretory protein 3)
- DECR2 (2,4-dienoyl-CoA reductase 2)
- CRY2 (cryptochrome circadian regulator 2)
- H2AZ2 (H2A.Z variant histone 2)
- KCNJ12 (potassium inwardly rectifying channel subfamily J member 12)
- CDC16 (cell division cycle 16)
- BTF3P11 (basic transcription factor 3 pseudogene 11)
- EML3 (EMAP like 3)
- PLPP1 (phospholipid phosphatase 1)
- HLTF (helicase like transcription factor)
- APOOL (apolipoprotein O like)
- CDK4 (cyclin dependent kinase 4)
- ARL1 (ARF like GTPase 1)
- HMGN5 (high mobility group nucleosome binding domain 5)
- L1TD1 (LINE1 type transposase domain containing 1)
- CYP2C9 (cytochrome P450 family 2 subfamily C member 9)
- CPSF7 (cleavage and polyadenylation specific factor 7)
- CRTC3 (CREB regulated transcription coactivator 3)
- MACF1 (microtubule actin crosslinking factor 1)
- EIF4G2 (eukaryotic translation initiation factor 4 gamma 2)
- CTNNA1 (catenin alpha 1)
- STAT5B (signal transducer and activator of transcription 5B)
- RBM15B (RNA binding motif protein 15B)
- ANO10 (anoctamin 10)
- CLSTN1 (calsyntenin 1)
- CACYBP (calcyclin binding protein)
- BFSP2 (beaded filament structural protein 2)
- FAHD2A (fumarylacetoacetate hydrolase domain containing 2A)
- HFE (homeostatic iron regulator)
- KRT31 (keratin 31)
- CENPC (centromere protein C)
- GUSB (glucuronidase beta)
- OR10J1 (olfactory receptor family 10 subfamily J member 1)
- DICER1 (dicer 1, ribonuclease III)
- COPB2 (coat protein complex I subunit beta 2)
- CBX3 (chromobox 3)
- ATP8B2 (ATPase phospholipid transporting 8B2)
- PUS7L (pseudouridine synthase 7 like)
- KCNK5 (potassium two pore domain channel subfamily K member 5)
- GATA2 (GATA binding protein 2)
- ARL6IP1 (ARL6 interacting reticulophagy regulator 1)
- MAN2B1 (mannosidase alpha class 2B member 1)
- ASGR2 (asialoglycoprotein receptor 2)
- TGFBR2 (transforming growth factor beta receptor 2)
- IFFO1 (intermediate filament family orphan 1)
- OR2W1 (olfactory receptor family 2 subfamily W member 1)
- RFX5 (regulatory factor X5)
- PPP1R15A (protein phosphatase 1 regulatory subunit 15A)
- PTK2 (protein tyrosine kinase 2)
- CD320 (CD320 molecule)
- GADD45A (growth arrest and DNA damage inducible alpha)
- LHFPL6 (LHFPL tetraspan subfamily member 6)
- ACAA1 (acetyl-CoA acyltransferase 1)
- RRP8 (ribosomal RNA processing 8)
- EED (embryonic ectoderm development)
- ARHGAP35 (Rho GTPase activating protein 35)

Gene set: CPC006 VCAP 6H-emetine dihydrochloride hydrate (74)-0.63
